Organism: Homo sapiens
Source: Harmonizome dataset LINCS L1000 CMAP Signatures of Differentially Expressed Genes for Small Molecules
Set type: small molecule perturbation
Association: gene-small molecule associations by differential expression of gene following small molecule perturbation
Measurement: gene expression by L1000 assay

Increased expression (52):
H1-0, TNFAIP3, CHGB, TNFRSF21, PF4, MT1G, CSTA, MT1F, QPCT, 1060P11.3, H2BC8, HOXC6, PLIN2, ACP3, MAOA, S100P, CYP1B1, IRS2, DES, BID, SLC24A3, PPP2R5E, ACAT2, CEP57, WNT4,
GABRP, LGALS1, OSBPL10, FGF13, STEAP1, RTN1, MT1M, SORBS2, COX7A1, HBB, XYLT1, ISG20, MAN1A1, HSPA1A, RAMP1, CCND2, CD40, TSPYL5, NPY1R, PTK2, HSPA8, RPL39L, ARG2, MAP7, OLFM4,
TGFBI, MPO

Decreased expression (45):
- PTN (pleiotrophin)
- ABLIM1 (actin binding LIM protein 1)
- PIEZO2 (piezo type mechanosensitive ion channel component 2)
- DHRS2 (dehydrogenase/reductase 2)
- DDX17 (DEAD-box helicase 17)
- SNX7 (sorting nexin 7)
- TNS3 (tensin 3)
- SERPINB2 (serpin family B member 2)
- SELENOP (selenoprotein P)
- MARCKS (myristoylated alanine rich protein kinase C substrate)
- CFH (complement factor H)
- CA12 (carbonic anhydrase 12)
- PDZD2 (PDZ domain containing 2)
- GBP1 (guanylate binding protein 1)
- EREG (epiregulin)
- ENPP2 (ectonucleotide pyrophosphatase/phosphodiesterase 2)
- IVNS1ABP (influenza virus NS1A binding protein)
- POSTN (periostin)
- MXRA5 (matrix remodeling associated 5)
- PSMD10 (proteasome 26S subunit, non-ATPase 10)
- TSPAN3 (tetraspanin 3)
- SLPI (secretory leukocyte peptidase inhibitor)
- LRRC15 (leucine rich repeat containing 15)
- FBN1 (fibrillin 1)
- PLS3 (plastin 3)
- EIF5 (eukaryotic translation initiation factor 5)
- NREP (neuronal regeneration related protein)
- CNPY3 (canopy FGF signaling regulator 3)
- CLU (clusterin)
- MFAP2 (microfibril associated protein 2)
- VPS72 (vacuolar protein sorting 72 homolog)
- RAC2 (Rac family small GTPase 2)
- CTSB (cathepsin B)
- AK4 (adenylate kinase 4)
- SYBU (syntabulin)
- AHNAK2 (AHNAK nucleoprotein 2)
- BST2 (bone marrow stromal cell antigen 2)
- RRP8 (ribosomal RNA processing 8)
- KCTD12 (potassium channel tetramerization domain containing 12)
- DEFB1 (defensin beta 1)
- RALGDS (ral guanine nucleotide dissociation stimulator)
- EHBP1 (EH domain binding protein 1)
- S100A2 (S100 calcium binding protein A2)
- PITX1 (paired like homeodomain 1)
- PAICS (phosphoribosylaminoimidazole carboxylase and phosphoribosylaminoimidazolesuccinocarboxamide synthase)

Set: BRD-K83509924_-666_MCF7_6.0_h_10.0_um
